CRCGN016_MCF10A.WT.HP_24H:J16
Homo sapiens, Harmonizome dataset Carcinogenome Chemical Perturbation Carcinogenicity Signatures

DMSO perturbation at 24 h in MCF10A.WT.HP (Carcinogenome)

Set type: small molecule perturbation
Association: gene-small molecule perturbation associations by differential expression of gene following small molecule perturbation
Measurement: gene expression by L1000 assay

Increased expression (12):
MAPKAPK5, PPARG, KLHL21, ABHD4, TBX2, SLC27A3, INTS3, ABHD6, ZW10, DDX10, PSMD10, TCFL5

Decreased expression (10):
- CDC20 (cell division cycle 20)
- GDF15 (growth differentiation factor 15)
- ADH5 (alcohol dehydrogenase 5 (class III), chi polypeptide)
- CNDP2 (carnosine dipeptidase 2)
- CDPF1 (cysteine rich DPF motif domain containing 1)
- PPP2R5E (protein phosphatase 2 regulatory subunit B'epsilon)
- PSMG1 (proteasome assembly chaperone 1)
- BAD (BCL2 associated agonist of cell death)
- REXO2 (RNA exonuclease 2)
- BASP1 (brain abundant membrane attached signal protein 1)
